Set: SMAD3
Species: Homo sapiens
Database: Harmonizome dataset CM4AI KOLF21J CRISPRi Gene Perturbation Atlas
Description: SMAD family member 3. The protein encoded by this gene belongs to the SMAD, a family of proteins similar to the gene products of the Drosophila gene 'mothers against decapentaplegic' (Mad) and the C. elegans gene Sma. SMAD proteins are signal transducers and transcriptional modulators that mediate multiple signaling pathways. This protein functions as a transcriptional modulator activated by transforming growth factor-beta and is thought to play a role in the regulation of carcinogenesis. [provided by RefSeq, Apr 2009] (NCBI Entrez Gene Database, 4088)
Set type: gene perturbation
Association: gene-gene perturbation associations by differential expression of gene A following perturbation of gene B
Measurement: gene expression by RNA-seq

Increased expression (209):
FAM3D, CELF6, DNASE1L2, GLUD2, TM4SF1, PGBDF, CNTNAP4, NCF4, RASSF10, KLRK1, ENTHD1, SCG2, USH1G, MEP1A, WEE2, RNF17, SOX1, SELPLG, HTR6, SLC6A2, GJA10, PAX9, PAX4, DIO3, CORO6,
CHRNB2, CHRNB3, PRR29, HIC1, SLC10A6, TLDC2, OXT, OR5V1, CELA1, CACNA1I, SCNN1G, SFXN3, TNFSF13, SPINT3, CXCL1, ADAMTSL5, SMIM5, SOST, FPR2, CIMIP2C, HAO2, GBP4, GBP6, AVPR1A, ALX4,
HTRA4, PKD2L1, OR6F1, SULT1B1, EIF2S3B, ANGPTL8, FAM240C, LINC02268, LOC124902436, NFILZ, ODAPH, CFAP141, GASK1B, DEPP1, CATSPERH, BDKRB1, FOXC2, UROC1, NR1I3, CBLN3, LIX1, IL31RA, CLDN9, CCDC17, PCDHA3,
SCRT1, C1orf162, GJD4, TBX10, GATA1, MROH5, HAL, IL7R, UTS2, CCR9, CCR7, OR2A1, WFDC13, ANKRD55, WFDC9, ERICH6B, HMGB4, CFAP126, UGT2B15, CYP2A6, PLA2G2C, SMIM23, KCNA5, RETNLB, PCDHAC2,
DQX1, EDN2, CT55, NIM1K, ITGBL1, SLC6A17, TYMP, NPHS2, CHRNA1, ANKRD53, SCNN1B, MYADML2, PLD6, SPHKAP, ANKS4B, RGCC, ISL2, LMOD3, LMOD2, NT5C1A, IL36R, CLEC4D, CTSS, TREH, ENDOU,
LAMB3, ST18, GH1, ZNF534, NLRP3, SLC36A3, BTG4, ARGFX, PLET1, SOX30, TTC36, SDSL, SMIM24, SIDT1, IRX4, XCR1, MORC1, NGB, ITGAM, PHOSPHO1, ORM2, OR3A1, ADAM18, AGR2, TBC1D21,
ACADS, ROM1, NUTM2F, NPY2R, CASS4, HPGD, RWDD2B, P2RX5, DNAH8, OVCH2, APBB3, BTK, RPS21-DT, SRL, CFAP299, PLCL2, ZNF613, DNTTIP1, NPIPB6, FDXACB1, HEXB, VEGFB, KCND1, MYOF, THBS3,
NMI, UBALD1, TGFBI, ROBO1, LRFN1, ATP5MF, RCN3, MRPL39, PRPH2, MRPS34, WIZ, LRRIQ3, UPK3B, MYH15, IFT140, CDH4, MEGF8, CDC42SE2, PRKCZ, RAB7A, RNF126, USP22, EPG5, DPY19L3, ST7,
NDUFA10, RAP1GDS1, MCTP2, ENOX1, SMU1, KIAA0586, THOC5, TUBGCP2, ZMYM2

Decreased expression (86):
- NPSR1 (neuropeptide S receptor 1)
- NHLRC1 (NHL repeat containing E3 ubiquitin protein ligase 1)
- ACTL10 (actin like 10)
- GABRQ (gamma-aminobutyric acid type A receptor subunit theta)
- ELAVL3 (ELAV like RNA binding protein 3)
- PDCD1 (programmed cell death 1)
- NAP1L5 (nucleosome assembly protein 1 like 5)
- DCAF4L1 (DDB1 and CUL4 associated factor 4 like 1)
- HES4 (hes family bHLH transcription factor 4)
- TMEM86B (transmembrane protein 86B)
- IQCC (IQ motif containing C)
- THSD1 (thrombospondin type 1 domain containing 1)
- KCNE2 (potassium voltage-gated channel subfamily E regulatory subunit 2)
- PNMA8C (PNMA family member 8C)
- PGA5 (pepsinogen A5)
- ANAPC2 (anaphase promoting complex subunit 2)
- FMO3 (flavin containing dimethylaniline monoxygenase 3)
- WDR64 (WD repeat domain 64)
- LRRC3 (leucine rich repeat containing 3)
- CSAG3 (CSAG family member 3)
- PMP22 (peripheral myelin protein 22)
- MEIS1 (Meis homeobox 1)
- CFAP47 (cilia and flagella associated protein 47)
- FYB2 (FYN binding protein 2)
- TEKT2 (tektin 2)
- ALS2CL (ALS2 C-terminal like)
- PBXIP1 (PBX homeobox interacting protein 1)
- GPR87 (G protein-coupled receptor 87)
- C9orf153 (chromosome 9 open reading frame 153)
- CEBPZ (CCAAT enhancer binding protein zeta)
- MTDH (metadherin)
- TIMP2 (TIMP metallopeptidase inhibitor 2)
- MIMS1 (mitochondrial inner membrane structural 1)
- TMEM165 (transmembrane protein 165)
- MBD5 (methyl-CpG binding domain protein 5)
- PLEKHA2 (pleckstrin homology domain containing A2)
- STARD3 (StAR related lipid transfer domain containing 3)
- TRMT9B (tRNA methyltransferase 9B (putative))
- ABI3BP (ABI family member 3 binding protein)
- ANGPT4 (angiopoietin 4)
- ZNF138 (zinc finger protein 138)
- ARL17B (ARF like GTPase 17B)
- PLSCR4 (phospholipid scramblase 4)
- RCSD1 (RCSD domain containing 1)
- DNAJC14 (DnaJ heat shock protein family (Hsp40) member C14)
- LDAH (lipid droplet associated hydrolase)
- SPAG16 (sperm associated antigen 16)
- EXO1 (exonuclease 1)
- PNCK (pregnancy up-regulated nonubiquitous CaM kinase)
- RRM1 (ribonucleotide reductase catalytic subunit M1)
- ATG9B (autophagy related 9B)
- MXD4 (MAX dimerization protein 4)
- VHL (von Hippel-Lindau tumor suppressor)
- ARRDC2 (arrestin domain containing 2)
- NOS3 (nitric oxide synthase 3)
- RASA4B (RAS p21 protein activator 4B)
- WDR53 (WD repeat domain 53)
- PIGBOS1 (PIGB opposite strand 1)
- FOXN3 (forkhead box N3)
- ZNF70 (zinc finger protein 70)
- FLACC1 (flagellum associated containing coiled-coil domains 1)
- ZNG1F (Zn regulated GTPase metalloprotein activator 1F)
- CHAC2 (ChaC glutathione specific gamma-glutamylcyclotransferase 2)
- TMEM43 (transmembrane protein 43)
- KCMF1 (potassium channel modulatory factor 1)
- TMEM82 (transmembrane protein 82)
- DNAI2 (dynein axonemal intermediate chain 2)
- TM9SF1 (transmembrane 9 superfamily member 1)
- MOB4 (MOB family member 4, phocein)
- CORO7 (coronin 7)
- NLE1 (notchless homolog 1)
- SUCLG1 (succinate-CoA ligase GDP/ADP-forming subunit alpha)
- CAMK4 (calcium/calmodulin dependent protein kinase IV)
- SUOX (sulfite oxidase)
- PIGN (phosphatidylinositol glycan anchor biosynthesis class N)
- MEF2A (myocyte enhancer factor 2A)
- SLC29A3 (solute carrier family 29 member 3)
- UNC119 (unc-119 lipid binding chaperone)
- GOLIM4 (golgi integral membrane protein 4)
- KCNS3 (potassium voltage-gated channel modifier subfamily S member 3)
- FMC1 (formation of mitochondrial complex V assembly factor 1)
- GRHPR (glyoxylate and hydroxypyruvate reductase)
- ORC1 (origin recognition complex subunit 1)
- NUDCD1 (NudC domain containing 1)
- UPK3BL1 (uroplakin 3B like 1)
- P4HA2 (prolyl 4-hydroxylase subunit alpha 2)
